Organism: Homo sapiens
Source: Enrichr library RNAseq Automatic GEO Signatures Human
Set type: genes differentially expressed between conditions of a GEO RNA-seq study

Up-regulated or higher (250):
AC091654.7, ACTBL2, ACTBP11, ACTG2, ADRB2, AIF1, AIG1, AK2, AKT1, AMZ2P1, AOAH, ARHGAP15, ARL4C, AXL, BLM, BTBD2, BTG2, CABLES1, CCDC112, CCNL1, CCNY, CD1D, CD72, CD74, CDC42P6,
CDC45, CDK10, CDK2AP1, CDK2AP2, CDK5RAP3, CEBPD, CENPM, CENPU, CEP55, CFL1P4, CH25H, CHCHD6, CITED2, CKS1B, CKS2, CLK1, CORO1A, COX5BP1, CPVL, CRACDL, CXCL12, DDX19B, DDX27, DLGAP5, DNAJB1,
DTNBP1, DUSP1, EAF2, EDNRB, EGLN3, EGR1, ENPP2, ENTPD1, ERCC1, FCGR1BP, FCGR1CP, FCGR2C, FCGR3A, FHAD1, FOS, FOSB, FPR1, GADD45B, GALT, GAPDHP29, GAPDHP44, GAPDHP46, GAPDHP51, GAPDHP63, GGTA1P,
GIMAP7, GMFG, GNAS, GNG7, GRK2, GRK5, H2AC13, H2AC25, H2AZ1, H3-5, HAMP, HAUS1, HERPUD1, HES1, HGF, HLA-DOA, HLA-DPA1, HLA-DPB1, HLA-DPB2, HLA-DQB1, HLA-DRA, HLA-DRB1, HMGB1, HMGB1P12, HMGB2,
HMGN2, HMGN2P40, HNRNPDL, HOXB7, HSPA1A, HSPA1B, HSPA6, ICAM2, IER2, IGHG1, IGHG2, IGHG3, IGHGP, IGKC, IGKV3-15, IGLL5, IL10, IL16, INPP5A, IPCEF1, ITGA4, ITM2C, JAML, JPT1, JUNB,
JUND, KIF20B, KIF22, KLF2, KLF4, KLF7, KRABD4, KRI1, LA16C-3G11.7, LIG1, LPCAT1, LTC4S, MAP3K8, MAP4K1, MBD2, MCM3, MCM5, MCM7, MLANA, MNDA, MPZL2, MS4A6A, MYL6P2, MYLIP, NASP,
NFIL3, NFKBIZ, NR4A1, NR4A2, NRARP, NUF2, P2RY13, P2RY14, P2RY8, PAXX, PBK, PCED1B, PDCL3, PFN1P10, PFN1P11, PIGA, PIK3IP1, PIMREG, PLAAT3, PLB1, PLVAP, PLXNA1, POTEJ, POTEKP, PPIAP22,
PRIM1, PRKCB, PTTG1, QTGAL, RANP6, RASAL3, RASGRP2, RBM39, REEP4, RETN, RGS1, RGS2, RHOB, RNASE2, RNASEH2A, RNASEH2B, ROBO3, RP11-1035H13.3, RP11-147K6.2, RP11-305L7.5, RP11-389O22.4, RP11-416L21.2, RP11-451J24.1, RP11-481K9.4, RP11-497H16.7,
RP11-543B16.2, RP11-641C17.1, RP4-803A2.1, RPL10P1, RPL24P4, RPL4P4, RPS19P1, RPSAP53, RSRC2, SACK1A, SAP30, SDC3, SELL, SLC15A4, SLC25A5P5, SMAD3, SMC4, SNX7, SPAG5, SPIDR, SRSF5, SRSF7, STMN1, SUB1, SULF2,
TADA2B, TIMD4, TK1, TMSB4X, TPPP3, TPT1, TPX2, TRA2B, TRAF3IP3, TSC22D3, U2SURP, UBBP1, UBBP4, UBE2C, USPL1, VCAM1, WDR54, WDR70, WDR74, WSB1, ZFP36, ZFTRAF1, ZNF266, ZNG1B, ZSCAN31

Down-regulated or lower (250):
ABCC3, ABCD1, ABR, ACP5, ACTN4, ADAMDEC1, ADAMTS7, AGPAT3, AGRN, ALCAM, ANO6, ANPEP, ANTXR2, AP2A1, ARF3, ARHGAP10, ARHGAP31, ARHGEF40, ARSB, ASAP1, ASPH, ATN1, ATP13A3, ATP2A2, ATP6V0C,
ATP6V1A, ATP6V1B2, ATP6V1H, ATP9B, ATXN2L, BAG6, BAHD1, BAP1, BLTP3B, BRI3, C1orf226, CAMTA2, CANT1, CAPNS1, CCDC6, CCNYL1, CD109, CD276, CEP170B, CERS2, CHAMP1, CHI3L1, CHPF2, CIC, CLASP2,
CLPTM1, CMTM4, CNOT1, CNOT12, CPD, CPNE6, CSNK1G1, CXXC5, CYB561A3, CYB561D1, CYP1B1, DAG1, DIAPH1, DICER1, DNAI3, DNAJC5, DOT1L, DUSP14, ELF4, ERBIN, EXTL3, FAT2, FLNA, FNDC3B, G6PD,
GALNT2, GATAD2B, GBF1, GFPT1, GIPC3, GLS, GM2A, HEATR5A, HECTD1, HIF1AN, HM13, HMGXB3, HPS6, HSD3B7, HSF1, HUWE1, IGF2R, INA, IRGQ, ITGAV, JADE3, KDM5C, KIAA0319, KIF1B, KLHDC10,
KPNB1, LAMC1, LAMP1, LAT, LIMK1, LRRC59, LRRC8E, MAP7D1, MAPKAPK2, MAST2, MCM3AP, MDM2, MFSD12, MGAT4B, MGST1, MITF, MMP14, MMP9, MRAS, MROH1, MSANTD3-TMEFF1, MTND4P12, MTPN, MYH9, MYO1C,
MYO1E, NACC1, NDST1, NECTIN4, NFE2L1, NIBAN2, NIPA1, NOTCH2, NOTCH3, NPC1, NPLOC4, NPTN, NQO1, NUMA1, NUP153, NUP98, OGDH, OSBPL8, PAFAH1B2, PAK2, PANK3, PCNX3, PGD, PICALM, PIK3CB,
PIK3R5, PKM, PLA2G7, PLBD2, PLCB3, PLEKHM1, PLXNA3, PLXNB2, PNMA1, PNPLA6, POLR2A, POPDC3, PPM1E, PPP1R37, PPP1R9B, PPP2R3A, PRDM4, PTGR1, PTPN12, RAB1B, RAB5IF, RAD54L2, RASAL2, RIMOC1, RIMS3,
RNF40, RP11-295K3.1, RP11-443P15.2, RP11-626A5.2, RREB1, RTN4, RUSC2, SACK1G, SACK1H, SBF1, SCYL2, SEL1L, SH3PXD2B, SHC3, SIRPA, SLAIN2, SLC11A2, SLC12A8, SLC16A3, SLC25A30, SLC4A2, SLC6A6, SLC7A11, SMG5, SMPD1,
SPAG9, SPATA18, SPTAN1, SRC, SRCAP, SREBF2, SRXN1, ST3GAL2, STIM1, SUSD6, SYVN1, SZRD1, TALDO1, TBC1D10B, TDP2, TFRC, TLN1, TM4SF19-DYNLT2B, TMEM164, TMEM181, TNPO1, TNS3, TOR4A, TRAF7, TRAK2,
TRIP12, TRPA1, TSPAN3, TULP4, TXNRD1, UBE2Q1, UBR5, USP12, USP22, UTP14C, VAC14, VPS18, WASF2, WDFY4, WNK1, XPO6, XPR1, YWHAG, ZDHHC5, ZFP91-CNTF, ZFYVE16, ZNF646, ZNF697, ZNF865, ZSCAN20

Gene set: Gcn2 Mdsc Immunosuppression Microenvironment GSE140026 3
Study: GSE140026
